5-Fluorouracil_MIA PaCa-2
Homo sapiens, Harmonizome dataset Tahoe Therapeutics Tahoe 100M Perturbation Atlas

5-Fluorouracil perturbation in MIA PaCa-2 cell line (Tahoe Therapeutics)

Set type: drug perturbation
Association: gene-drug perturbation associations by differential expression of gene following drug perturbation
Measurement: gene expression by RNA-seq

Increased expression (100):
ERRFI1, GBE1, GPRC5A, RAI1, VIM, HDAC9, PSD3, IGF2BP3, TOP2A, ENO1, HSP90AB1, BNIP3L, TM4SF1, DST, CENPF, FNIP1, MKI67, SLC4A7, ANGPTL4, SLC38A2, TSC22D1, UBC, EHBP1, AGAP1, ARHGAP5,
MINDY2, SLCO1B3, ESYT2, UACA, USP34, CDK19, PABPC1, CSMD3, TAOK1, PRELID2, EREG, PRKRIP1, YEATS2, SMG1, GCNT2, ATM, CAPRIN2, P4HA1, MBD5, PDIA4, ZMYND8, CSNK1A1, ADAM10, PLEKHA4, PGK1,
ENO2, RERE, TPM3, GAPDH, APLP2, LDHA, EXOC4, ASH1L, TXNRD1, PHLDA1, MBNL2, TPX2, APOLD1, BPTF, PDE4D, EIF2AK2, SCD, DARS1, ACTR2, KMT2E, DPYSL2, PATJ, TBC1D5, SPATS2L, STXBP1,
TTC3, BIRC2, ANKRD36, CLTC, SDCCAG8, NCAPD2, PLK2, GNGT1, KDM4C, ZKSCAN1, CKAP5, ZEB1, AHNAK, LRBA, ASAP2, OFD1, CKAP2, YWHAG, PYGL, ZNF638, DYNC1H1, TXNIP, RTN4, NPAS2, MYH9

Decreased expression (100):
HSPA5, TMSB10, PTMA, RPL35A, RPL23, HSP90B1, FTL, WSB1, RPL12, RPLP1, RPS19, HSP90AA1, RPS8, RBM39, RPL36, HLA-B, RPS6, RAB7A, GNAS, RPL38, FUS, TRA2A, KLF6, RPL35, TPT1,
RPLP2, SEMA3A, ARID4B, RPS24, RPL28, FTH1, RPS29, PPP2R2A, ANKRD11, MT2A, RPL34, CAVIN1, NAMPT, LOC112694756, RPL37, RASSF8, DYRK1A, HMGB1, ACTG1, HNRNPH1, SMURF2, S100A10, KDM3A, ZFAND3, NPR2,
TFRC, RPS12, SEPTIN7, RPS2, WDR43, POTEF, RPS14, MT1X, ERO1A, IARS1, RPS28, RPL36A, SMURF1, ARIH1, ANXA2, RPS10, RPS20, GARS1, RPL37A, RPL26, RPS23, MAP1LC3B, RPL17-C18orf32, RPL13A, EIF4A1,
TAF1D, TOP1, PRRC2C, TMSB4X, FBXO11, MAP4K5, TRIO, KCMF1, OLA1, UBE3C, SLC38A1, MARCHF6, YBX1, RPL31, MORF4L2, SRSF7, RBM25, CDC73, RPS21, ISG15, RPL27, HSPD1, RPL5, DNAJA1, NME2
